# Clarithromycin-56 mg/kg in Water-Rat-Liver-1d

Organism: Rattus norvegicus
Source: Enrichr library DrugMatrix
Set type: genes differentially expressed in rat or human cells and tissues after a compound
Resource: https://ntp.niehs.nih.gov/drugmatrix/

Up-regulated or higher (327):
A2m, Aadac, Acox2, Acp3, Acsl4, Aif1, Akap4, Alad, Alas1, Aldh6a1, Amfr, Anapc11, Ang, Anxa1, Apcs, Apoa1, Apoa2, Apoa5, Apoc1, Apoo, Araf, Arg1, As3mt, Asgr1, Asgr2,
Tat, Atp5f1c, Atp5mc1, Atp5mf, Atp5pb, Atp5po, Atp6v1f, Baat, Babam2, Bckdhb, Bpnt1, Bri3, C18h18orf32, C1qc, C1s, C3, C4bpb, C5h1orf210, C5h1orf50, C5l1, C9, Ca3, Calm2, Ccl22, Ccl6,
Ccs, Cd14, Cd302, Cd3d, Cdc42, Cdo1, Cept1, Ces1c, Ces1e, Cfi, Churc1, Cib2, Cisd1, Clta, Clu, Commd5, Cops9, Copz1, Cox14, Cox17, Cox7a2l, Cox7b, Cpb2, Cpq, Cpt1a,
Cstb, Ctsh, Ctsl, Ctss, Cxcl1, Cyb5a, Cyp2c11, Cyp2e1, Cyp3a23-3a1, Cyp51, Cyp7a1, Dars1, Depp1, Dnase1l3, Uox, Dpys, Dus1l, Dynll1, Echs1, Eci3, Eef1b2, Eef1g, Egfr, Eif2s1, Eif2s2,
Eif3h, Emc3, Enc1, Ephx2, Fabp7, Farsb, Fcna, Fetub, Fgb, Fh, Fmc1, Fmo1, Fmo3, Fmo5, Fth1, Furin, G6pc1, Gabarap, Gc, Gch1, Gchfr, Gckr, Gdf15, Glyatl2, Gnmt,
Grpel1, Gsta2, Gsta3, Gtf2h5, Guk1, Hacd2, Hacl1, Hadh, Hao2, Hdip1, Herpud1, Higd2a, Hmgb1, Hmox1, Hnrnpk, Hp, Hprt1, Hrg, Hsbp1, Hsd17b2, Hspa8, Hspe1, Hypk, Iah1, Ibsp,
Icam1, Ifrd1, Igfbp2, Il6r, Ilk, Inmt, Irf9, Itih3, Ivd, Jtb, Kcnt1, Klf9, Kmo, Krcc1, Kynu, Lcat, Lgals8, Lipc, LOC679725, Luc7l2, Lyplal1, Manf, Map2k5, Mat1a, Mbl1,
Mfsd2a, Mmp14, Mpc1, Mrpl15, Mrpl17, Mrpl18, Mrpl27, Mrpl28, Mrpl41, Mrpl42, Mrpl43, Mrpl53, Mrps24, Mrps28, Mrps31, Mrps35, Mtarc2, Mtch2, Mterf4, Mtss1, Ndufa5, Ndufb11, Ndufb7, Ndufb8, Ndufs2,
Ndufs6, Ndufv2, Nedd8, Nit1, Nit2, Nme1, Nme3, Npc2, Npm1, Nr0b2, Nr1i2, Nsa2, Nudt4, Nupr1, Orm1, Os9, Ostf1, Pah, Pbld1, Pck1, Pdcd6, Pdcd6ip, Pfdn1, Pfdn2, Pfkfb1,
Phpt1, Pigr, Pkp2, Plaat3, Plau, Polr2i, Pon1, Ppp1ca, Prdx1, Prodh2, Psenen, Psma5, Psma6, Psmb2, Psmb3, Psmb4, Psmd6, Pts, Puf60, Pxmp2, Ran, Rarres2, Rcl1, Rdh16, Retreg1,
RGD1565889, Rida, Rnaset2, Rnd2, Rnls, Rpl12, Rpl18, Rpl23, Rpl32, Rpl35a, Rps10, Rps11, Rps17, Rps20, Rps3a, Rps5, Rps6, Rps7-ps20, Rps8, Rraga, RT1-Da, S100b, Sar1b, Sarnp, Scp2,
Sds, Selenoh, Serpina10, Serpina3m, Serpind1, Sert1, Sertad1, Slc22a1, Slc38a4, Slc6a13, Smad5, Smim26, Snrpel1, Snw1, Snx2, Snx5, Sod1, Spp2, Stap2, Sult1b1, SULT1C1, Sult2a1, Tacr1, Tars1, Tbca,
Tcp1, Timm10, Timm23, Timm8a1, Tmem126a, Tmem256, Tmem50a, Tram1, Tst, Txn1, Txnip, Tyrobp, Ube2b, Ubl4a, Ufsp2, Ugt2b15, Upb1, Uqcrh, Urah, Usp18, Uxt, Vkorc1, Vps29, Washc3, Wbp1l,
Zfp354a, Zfp36

Down-regulated or lower (273):
Abcc2, Pex5, Pmvk, Rab5if, Smpd1, Nlgn2, Maob, Abcc6, Tmed7, Psma1, Gstm1, Dusp3, Phlda3, Ethe1, Tmem176a, Katnbl1, Slc37a4, Nfe2l2, Ssx2ip, Ssr3, Acaa2, Osgin1, Inhbe, Rpl6, Znrf1,
Acsl3, Tmem205, Cyp4f6, Acadvl, Stt3b, Cyp1a2, Ftcd, Rpl39, Abcb11, Cavin3, Mrps5, Mal2, Eif4g2, Shfl, Ephx1, Mxd4, Rbm8a, Cyp3a18, Decr1, Slc22a18, Acads, Zfp36l1, Shmt2, Atp5f1d, Nme2,
Marchf6, Acp2, Apoe, Mgat4b, Pitpnb, Cycs, Ttn, Tgm2, Ugp2, Hnrnpm, Cth, Serpina11, Rbis, Arf5, Psma4, Copa, RGD1564906, Ssr2, Cxxc5, Serp1, Adi1, Ldhal1, Cyp2c22, Psmb7, Sparc,
Hmga2, Srsf5, Sult1a1, Slc19a2, Eef2, Pdia3, Rpl10a, Nqo1, Nt5e, Tmed2, Abcb6, Pcbp1, Tln2, Dnpep, Cela1, Ccng1, Pgk1, Dmgdh, LOC685548, Cdc50a, Kank1, UGT1A6, Rai14, Fads1, P4hb,
Akr7a3, Nrep, RGD1561181, Csrp1, Pttg1ip, C13h1orf115, Akr1d1, Ei24, Vps51, Tsku, Ppp1r3c, Gdi2, Cmbl, Hsd3b7, Pemt, Echdc2, Dpyd, Vtn, Nipsnap3a, Bkgd, Phb2, Gamt, Nedd4, Stard10, Pgap6,
Gk, Acsl1, Pecr, Pon2, Ghdc, Mogs, Slc27a2, Cideb, C1qbp, Comt, Crot, Serpina3c, LOC100125365, Hspa5, Kdelr2, Rps19, Pacc1, Gjb1, Mvd, Slc34a2, Smim14, Akr1c14, Cops4, Mdh2, Adora3,
Sult1e1, G0s2, Mst1, Sars1, Serpina3n, Dohh, Pgrmc2, Ccdc47, Acy1, Plk2, Mpnd, Nfib, Kcna2, Hmgn1, Pabir1, Gars1, Tmed9, Rnase4, Cyp2a2, RGD1565157, Asic3, Samm50, Alb, C2, Rrp7a,
Gclm, Cbs, Azgp1, Nnt, Selenoi, Rack1, Ctdsp1, Btbd2, Rad23b, Uqcrc2, Snx3, Immt, Dhtkd1, Tspan12, Tfrc, Pnrc1, Mtarc1, Naxe, Notch2, Tprg1l, Fbxw5, Insig2, Aldh3a2, Ldha, Acly,
Ddx1, Srsf11, Rnf10, Pnp, Acox1, Atp5mc3, Cdipt, Tbce, Naxd, Diaph1, Ninj1, Fasn, Tpt1, Kdelr1, Gbe1, Mgst1, Fndc3a, Reln, Sigmar1, Sc5d, Mrpl16, Cdh17, Itpa, Hsd17b6, Dapk1,
Gstt3, Tmcc2, Srd5a1, Nfatc4, Ctsc, Adra1b, Htra1, Pdia4, Myd88, Rpsa, Emc10, Arhgef19, Tubb4b, Sod2, Ankrd13c, Mif, Swi5, Selenop, Mrps12, LOC120101643, Ubl3, Acaa1b, Yipf1, Tsen34, Cyp2c6,
Psme4, Fabp1, Glod5, Canx, Slc10a1, Inpp5b, Grhpr, Akr1a1, Sptbn1, Cyp2f4, Gclc, Rbm25l1, Ahcy, Adh1c, Lypla1, Msmo1, Tnfsf12, Ndufs7, Sypl1, Clk4, Pgrmc1, Creg1, Myh9
